Organism: Homo sapiens
Source: Enrichr library LINCS L1000 Chem Pert
Set type: genes differentially expressed after treatment with a drug or compound
Resource: https://clue.io/

Up-regulated or higher (156):
ABCA7, ACLY, ADH1B, ALDOC, AQP1, ASS1, ATF3, ATP6V1D, BBOX1, BIK, BMP7, C1S, C3, CARMIL1, CAV2, CCDC69, CCK, CCNG2, CD24, CD55, CDKN1A, CDKN1C, CEACAM6, CETN2, CFD,
CHAC1, CHI3L2, CHMP1B, CITED2, CLIC3, COBL, CRISPLD2, CSTA, CXADR, CYB5R1, CYFIP2, CYP51A1, DHCR24, DHCR7, DNAJB1, DNAJB4, DRC9, DUSP1, EAPP, EBP, EGR1, EIF5A, ERG28, EZR, FADS1,
FADS3, FDFT1, FDPS, FMO2, FOLR1, FOS, FOSB, FOXO4, G0S2, GADD45B, GCH1, GSTA4, H1-2, H2AC6, H2BC12L, H2BC5, H4C8, HDAC6, HERPUD1, HLA-DQA1, HMGCR, HMGCS1, HMOX1, HOOK2, HP,
HSD17B7, HSPA1A, ID2, IDI1, IFI6, IFIT1, INSIG1, IRF9, ISG15, ITM2A, JUNB, JUND, KDM5B, KIAA0485, KRT15, LGMN, LIPG, LSS, LTBP1, MAFB, MAN2B1, MAPT, MICA, MMP1, MMP3,
MSMO1, NEAT1, NEBL, NEU1, NFIL3, NHERF1, NPC1, NR4A1, NR4A2, NSDHL, OLFM1, PAPSS2, PBXIP1, PDK4, PEG10, PEG3, PI3, PIK3R3, PIK3R4, PLA2G15, PMAIP1, POLG2, POR, PPL, PRDX2,
PRKAR2B, PSAP, RBBP5, RBP1, REEP1, RGS2, RHOB, RHOV, RRAD, S100A7, SAT1, SCD, SCGB1D2, SCGB2A2, SERPINB5, SFN, SLPI, SQLE, SQSTM1, STAR, STAT1, SULT1C2, TM7SF2, TRIB2, TSPAN13,
TSPAN7, TYROBP, WFS1, WNT5A, ZFP36, ZNF185

Down-regulated or lower (111):
- ACAN (aggrecan)
- ACAT1 (acetyl-CoA acetyltransferase 1)
- ACTN1 (actinin alpha 1)
- AKAP7 (A-kinase anchoring protein 7)
- AKT1 (AKT serine/threonine kinase 1)
- ANP32B (acidic nuclear phosphoprotein 32 family member B)
- ANXA1 (annexin A1)
- APOBEC3B (apolipoprotein B mRNA editing enzyme catalytic subunit 3B)
- AZGP1 (alpha-2-glycoprotein 1, zinc-binding)
- B4GALT5 (beta-1,4-galactosyltransferase 5)
- BACE2 (beta-secretase 2)
- BCHE (butyrylcholinesterase)
- BIRC5 (baculoviral IAP repeat containing 5)
- CANT1 (calcium activated nucleotidase 1)
- CCNA2 (cyclin A2)
- CCNB2 (cyclin B2)
- CCND1 (cyclin D1)
- CCND2 (cyclin D2)
- CDC25A (cell division cycle 25A)
- CDK1 (cyclin dependent kinase 1)
- CDK2AP1 (cyclin dependent kinase 2 associated protein 1)
- CHEK1 (checkpoint kinase 1)
- COL4A1 (collagen type IV alpha 1 chain)
- COL4A2 (collagen type IV alpha 2 chain)
- COL6A1 (collagen type VI alpha 1 chain)
- DCTD (dCMP deaminase)
- DEK (DEK proto-oncogene)
- ECPAS (Ecm29 proteasome adaptor and scaffold)
- ENPP2 (ectonucleotide pyrophosphatase/phosphodiesterase 2)
- ERBB3 (erb-b2 receptor tyrosine kinase 3)
- FAM3C (FAM3 metabolism regulating signaling molecule C)
- FKBP11 (FKBP prolyl isomerase 11)
- FOSL1 (FOS like 1, AP-1 transcription factor subunit)
- FOXM1 (forkhead box M1)
- FST (follistatin)
- GGH (gamma-glutamyl hydrolase)
- GNAS (GNAS complex locus)
- GOLM1 (golgi membrane protein 1)
- HLA-DPA1 (major histocompatibility complex, class II, DP alpha 1)
- HLA-DQA1 (major histocompatibility complex, class II, DQ alpha 1)
- HLA-DQB1 (major histocompatibility complex, class II, DQ beta 1)
- HMGA2 (high mobility group AT-hook 2)
- HMGB1 (high mobility group box 1)
- HMGB2 (high mobility group box 2)
- HOXA10 (homeobox A10)
- HSD17B11 (hydroxysteroid 17-beta dehydrogenase 11)
- HSPA8 (heat shock protein family A (Hsp70) member 8)
- HSPD1 (heat shock protein family D (Hsp60) member 1)
- IFI16 (interferon gamma inducible protein 16)
- IGFBP2 (insulin like growth factor binding protein 2)
- IGFBP7 (insulin like growth factor binding protein 7)
- ITGB5 (integrin subunit beta 5)
- JADE2 (jade family PHD finger 2)
- KIF11 (kinesin family member 11)
- KIF20A (kinesin family member 20A)
- KLF9 (KLF transcription factor 9)
- LAMB1 (laminin subunit beta 1)
- LDHB (lactate dehydrogenase B)
- LMNB2 (lamin B2)
- MAFF (MAF bZIP transcription factor F)
- MECOM (MDS1 and EVI1 complex locus)
- MICALL1 (MICAL like 1)
- MLLT11 (MLLT11 transcription factor 7 cofactor)
- NDC80 (NDC80 kinetochore complex component)
- NES (nestin)
- NETO2 (neuropilin and tolloid like 2)
- NID1 (nidogen 1)
- NSMAF (neutral sphingomyelinase activation associated factor)
- NT5E (5'-nucleotidase ecto)
- NUSAP1 (nucleolar and spindle associated protein 1)
- OBSL1 (obscurin like cytoskeletal adaptor 1)
- PBK (PDZ binding kinase)
- PCLAF (PCNA clamp associated factor)
- PLK1 (polo like kinase 1)
- PLOD2 (procollagen-lysine,2-oxoglutarate 5-dioxygenase 2)
- POLE2 (DNA polymerase epsilon 2, accessory subunit)
- PRKCA (protein kinase C alpha)
- PSD3 (pleckstrin and Sec7 domain containing 3)
- RAB13 (RAB13, member RAS oncogene family)
- RAD51 (RAD51 recombinase)
- RBPMS (RNA binding protein, mRNA processing factor)
- RCC1 (regulator of chromosome condensation 1)
- RGCC (regulator of cell cycle)
- SCRN1 (secernin 1)
- SDC2 (syndecan 2)
- SHB (SH2 domain containing adaptor protein B)
- SLC5A3 (solute carrier family 5 member 3)
- SMAGP (small cell adhesion glycoprotein)
- SMC4 (structural maintenance of chromosomes 4)
- SORBS3 (sorbin and SH3 domain containing 3)
- SPARC (secreted protein acidic and cysteine rich)
- SPRY2 (sprouty RTK signaling antagonist 2)
- STMN1 (stathmin 1)
- TFDP1 (transcription factor Dp-1)
- TLR4 (toll like receptor 4)
- TM4SF1 (transmembrane 4 L six family member 1)
- TNS3 (tensin 3)
- TOP2A (DNA topoisomerase II alpha)
- TP53 (tumor protein p53)
- TPM1 (tropomyosin 1)
- TPM4 (tropomyosin 4)
- TPX2 (TPX2 microtubule nucleation factor)
- TUSC3 (tumor suppressor candidate 3)
- TYMS (thymidylate synthetase)
- UBE2C (ubiquitin conjugating enzyme E2 C)
- VDAC1 (voltage dependent anion channel 1)
- WSB2 (WD repeat and SOCS box containing 2)
- YWHAE (tyrosine 3-monooxygenase/tryptophan 5-monooxygenase activation protein epsilon)
- ZFP36L2 (ZFP36 like 2 zinc finger CCCH-type)
- ZMYND11 (zinc finger MYND-type containing 11)
- ZNF22 (zinc finger protein 22)

Gene list: LJP008 A375 24H-pracinostat-10
